# RPLP0

Organism: Homo sapiens
Source: Harmonizome dataset CM4AI KOLF21J CRISPRi Gene Perturbation Atlas
Set type: gene perturbation
Association: gene-gene perturbation associations by differential expression of gene A following perturbation of gene B
Measurement: gene expression by RNA-seq

ribosomal protein, large, P0. Ribosomes, the organelles that catalyze protein synthesis, consist of a small 40S subunit and a large 60S subunit. Together these subunits are composed of 4 RNA species and approximately 80 structurally distinct proteins. This gene encodes a ribosomal protein that is a component of the 60S subunit. The protein, which is the functional equivalent of the E. coli L10 ribosomal protein, belongs to the L10P family of ribosomal proteins. It is a neutral phosphoprotein with a C-terminal end that is nearly identical to the C-terminal ends of the acidic ribosomal phosphoproteins P1 and P2. The P0 protein can interact with P1 and P2 to form a pentameric complex consisting of P1 and P2 dimers, and a P0 monomer. The protein is located in the cytoplasm. Transcript variants derived from alternative splicing exist; they encode the same protein. As is typical for genes encoding ribosomal proteins, there are multiple processed pseudogenes of this gene dispersed through the genome. [provided by RefSeq, Jul 2008] (NCBI Entrez Gene Database, 6175)

Increased expression (18):
NAT1 EMILIN2 PCDHB16 CPED1 C7orf78 ADAMTS15 GABRA2 SLC5A10 GLIS1 B3GNT4 MIXL1 CNBD1 PCDHGB5 SMAD9 LCNL1 LMOD3 GARIN2 BUD31

Decreased expression (25):
SHANK3, ASAH1, DGKK, HSP90B1, DDX20, LMLN, ASB13, FGD3, E2F2, FPGT, CUL7, LCP1, SAAL1, ZNF211, GPR157, HERC4, PTH2R, TMED1, GLRX2, BRD7, DACT1, KEL, WFIKKN1, LPAR4, IL7
